Gene list: midodrine-6804
Species: Homo sapiens
Database: Harmonizome dataset CMAP Signatures of Differentially Expressed Genes for Small Molecules
Set type: small molecule perturbation
Association: gene-small molecule associations by differential expression of gene following small molecule perturbation
Measurement: gene expression by microarray

Increased expression (99):
- A2M (alpha-2-macroglobulin)
- ACADS (acyl-CoA dehydrogenase short chain)
- AKR1C1 (aldo-keto reductase family 1 member C1)
- ANP32A-IT1 (ANP32A intronic transcript 1)
- AOAH (acyloxyacyl hydrolase)
- APOBEC3C (apolipoprotein B mRNA editing enzyme catalytic subunit 3C)
- APOM (apolipoprotein M)
- ARHGAP44 (Rho GTPase activating protein 44)
- ARTN (artemin)
- ASAP3 (ArfGAP with SH3 domain, ankyrin repeat and PH domain 3)
- ATOSB (atos homolog B)
- B3GNT4 (UDP-GlcNAc:betaGal beta-1,3-N-acetylglucosaminyltransferase 4)
- BAIAP3 (BAI1 associated protein 3)
- BCL2 (BCL2 apoptosis regulator)
- BEX1 (brain expressed X-linked 1)
- BLZF1 (basic leucine zipper nuclear factor 1)
- BORCS6 (BLOC-1 related complex subunit 6)
- CAVIN1 (caveolae associated protein 1)
- CD40 (CD40 molecule)
- CDC14B (cell division cycle 14B)
- CFLAR (CASP8 and FADD like apoptosis regulator)
- CHKB (choline kinase beta)
- CLDN17 (claudin 17)
- COL6A1 (collagen type VI alpha 1 chain)
- DGCR8 (DGCR8 microprocessor complex subunit)
- DNAJB12 (DnaJ heat shock protein family (Hsp40) member B12)
- DNMT3A (DNA methyltransferase 3 alpha)
- DOK1 (docking protein 1)
- DYNC1LI2 (dynein cytoplasmic 1 light intermediate chain 2)
- EGFL7 (EGF like domain multiple 7)
- FBXO4 (F-box protein 4)
- FBXW4P1 (F-box and WD repeat domain containing 4 pseudogene 1)
- FMOD (fibromodulin)
- GLRA1 (glycine receptor alpha 1)
- GSAP (gamma-secretase activating protein)
- H2AX (H2A.X variant histone)
- HYI (hydroxypyruvate isomerase (putative))
- IGFBP5 (insulin like growth factor binding protein 5)
- IGLJ3 (immunoglobulin lambda joining 3)
- IL11 (interleukin 11)
- INKA2 (inka box actin regulator 2)
- INPP5J (inositol polyphosphate-5-phosphatase J)
- IRF4 (interferon regulatory factor 4)
- ITGB3 (integrin subunit beta 3)
- KCTD7 (potassium channel tetramerization domain containing 7)
- LINC03124 (long independently transcribed non-coding RNA 3124)
- MAP1S (microtubule associated protein 1S)
- MARK4 (microtubule affinity regulating kinase 4)
- MCTP2 (multiple C2 and transmembrane domain containing 2)
- MED16 (mediator complex subunit 16)
- MICALL2 (MICAL like 2)
- MMP3 (matrix metallopeptidase 3)
- MYL10 (myosin light chain 10)
- MYL4 (myosin light chain 4)
- MYOF (myoferlin)
- NFKBIL1 (NFKB inhibitor like 1)
- NOD1 (nucleotide binding oligomerization domain containing 1)
- NRSN2 (neurensin 2)
- OR2F1 (olfactory receptor family 2 subfamily F member 1)
- ORAI2 (ORAI calcium release-activated calcium modulator 2)
- PCSK6 (proprotein convertase subtilisin/kexin type 6)
- PGAP1 (post-GPI attachment to proteins inositol deacylase 1)
- PI4K2A (phosphatidylinositol 4-kinase type 2 alpha)
- PNPLA6 (patatin like domain 6, lysophospholipase)
- PPP1R37 (protein phosphatase 1 regulatory subunit 37)
- PPP1R9A (protein phosphatase 1 regulatory subunit 9A)
- PRKACA (protein kinase cAMP-activated catalytic subunit alpha)
- PTPN11 (protein tyrosine phosphatase non-receptor type 11)
- PVR (PVR cell adhesion molecule)
- REEP2 (receptor accessory protein 2)
- RND2 (Rho family GTPase 2)
- RNF24 (ring finger protein 24)
- RORC (RAR related orphan receptor C)
- RPL23AP32 (ribosomal protein L23a pseudogene 32)
- RRBP1 (ribosome binding protein 1)
- RREB1 (ras responsive element binding protein 1)
- SLC11A1 (solute carrier family 11 member 1)
- SLC17A7 (solute carrier family 17 member 7)
- SLC67A1-AS (SLC67A1 antisense RNA)
- SLC7A8 (solute carrier family 7 member 8)
- SLC9A7 (solute carrier family 9 member A7)
- SLC9A8 (solute carrier family 9 member A8)
- SSBP1 (single stranded DNA binding protein 1)
- TAOK1 (TAO kinase 1)
- TBC1D2 (TBC1 domain family member 2)
- TGM2 (transglutaminase 2)
- THAP3 (THAP domain containing 3)
- TJAP1 (tight junction associated protein 1)
- TMEM120B (transmembrane protein 120B)
- TNFRSF13B (TNF receptor superfamily member 13B)
- TNFRSF25 (TNF receptor superfamily member 25)
- UBAP1 (ubiquitin associated protein 1)
- UBE3A (ubiquitin protein ligase E3A)
- UBQLN4 (ubiquilin 4)
- UTP25 (UTP25 small subunit processome component)
- VIPR2 (vasoactive intestinal peptide receptor 2)
- WDR62 (WD repeat domain 62)
- WIZ (WIZ zinc finger)
- XAB2 (XPA binding protein 2)

Decreased expression (99):
- NOL10 (nucleolar protein 10)
- CDKL3 (cyclin dependent kinase like 3)
- CFD (complement factor D)
- ZFP69B (ZFP69 zinc finger protein B)
- EEF2KMT (eukaryotic elongation factor 2 lysine methyltransferase)
- USB1 (U6 snRNA biogenesis phosphodiesterase 1)
- ACADSB (acyl-CoA dehydrogenase short/branched chain)
- ZNF675 (zinc finger protein 675)
- PLEKHA6 (pleckstrin homology domain containing A6)
- GAB2 (GRB2 associated binding protein 2)
- OLFML2A (olfactomedin like 2A)
- SNX15 (sorting nexin 15)
- CCDC134 (coiled-coil domain containing 134)
- HSPA1L (heat shock protein family A (Hsp70) member 1 like)
- PRODH (proline dehydrogenase 1)
- PCDH12 (protocadherin 12)
- BIK (BCL2 interacting killer)
- ZBTB22 (zinc finger and BTB domain containing 22)
- ERN2 (endoplasmic reticulum to nucleus signaling 2)
- SCML2 (Scm polycomb group protein like 2)
- RNF126P1 (ring finger protein 126 pseudogene 1)
- METTL25B (methyltransferase like 25B)
- C19orf73 (chromosome 19 open reading frame 73)
- TGFB1I1 (transforming growth factor beta 1 induced transcript 1)
- STMN3 (stathmin 3)
- H2AC18 (H2A clustered histone 18)
- CILK1 (ciliogenesis associated kinase 1)
- CA11 (carbonic anhydrase 11 (inactive))
- RHBG (Rh family B glycoprotein)
- LZTS3 (leucine zipper tumor suppressor family member 3)
- H2AC15 (H2A clustered histone 15)
- GAREM1 (GRB2 associated regulator of MAPK1 subtype 1)
- RFXAP (regulatory factor X associated protein)
- BGLAP (bone gamma-carboxyglutamate protein)
- DYNC2H1 (dynein cytoplasmic 2 heavy chain 1)
- SLC46A3 (solute carrier family 46 member 3)
- NHERF2 (NHERF family PDZ scaffold protein 2)
- CYP2B7P (cytochrome P450 family 2 subfamily B member 7, pseudogene)
- GNG4 (G protein subunit gamma 4)
- GATA4 (GATA binding protein 4)
- RIBC2 (RIB43A domain with coiled-coils 2)
- TLN1 (talin 1)
- ARHGEF6 (Rac/Cdc42 guanine nucleotide exchange factor 6)
- PAFAH1B2 (platelet activating factor acetylhydrolase 1b catalytic subunit 2)
- LMO2 (LIM domain only 2)
- PRRC1 (proline rich coiled-coil 1)
- CCNO (cyclin O)
- ZDHHC11 (zDHHC palmitoyltransferase 11)
- HLA-DMA (major histocompatibility complex, class II, DM alpha)
- ANKRD36 (ankyrin repeat domain 36)
- TRIM5 (tripartite motif containing 5)
- SMR3A (submaxillary gland androgen regulated protein 3A)
- HNRNPA3P1 (heterogeneous nuclear ribonucleoprotein A3 pseudogene 1)
- ZNF747 (zinc finger protein 747)
- TRAIP (TRAF interacting protein)
- ACAD10 (acyl-CoA dehydrogenase family member 10)
- CGREF1 (cell growth regulator with EF-hand domain 1)
- CDC37L1 (cell division cycle 37 like 1, HSP90 cochaperone)
- CHRM3 (cholinergic receptor muscarinic 3)
- MANBA (mannosidase beta)
- NEK11 (NIMA related kinase 11)
- H2AC16 (H2A clustered histone 16)
- DAGLA (diacylglycerol lipase alpha)
- RIN2 (Ras and Rab interactor 2)
- VEZT (vezatin, adherens junctions transmembrane protein)
- RAB30 (RAB30, member RAS oncogene family)
- SOX12 (SRY-box transcription factor 12)
- STEAP3 (STEAP3 metalloreductase)
- TUBA3C (tubulin alpha 3c)
- LRFN3 (leucine rich repeat and fibronectin type III domain containing 3)
- FOXJ2 (forkhead box J2)
- ABTB2 (ankyrin repeat and BTB domain containing 2)
- CENPQ (centromere protein Q)
- MECR (mitochondrial trans-2-enoyl-CoA reductase)
- ECHDC2 (enoyl-CoA hydratase domain containing 2)
- VCPIP1 (valosin containing protein interacting protein 1)
- TRIM52 (tripartite motif containing 52)
- R3HCC1L (R3H domain and coiled-coil containing 1 like)
- CSF1R (colony stimulating factor 1 receptor)
- NPFFR1 (neuropeptide FF receptor 1)
- SPRR2B (small proline rich protein 2B)
- STRN (striatin)
- PLA2G4C (phospholipase A2 group IVC)
- NNAT (neuronatin)
- OSGIN1 (oxidative stress induced growth inhibitor 1)
- DGKE (diacylglycerol kinase epsilon)
- PDLIM2 (PDZ and LIM domain 2)
- ELAVL3 (ELAV like RNA binding protein 3)
- H2BC4 (H2B clustered histone 4)
- ITGA2 (integrin subunit alpha 2)
- QPCTL (glutaminyl-peptide cyclotransferase like)
- ABCA7 (ATP binding cassette subfamily A member 7)
- ARID3B (AT-rich interaction domain 3B)
- CGA (glycoprotein hormones, alpha polypeptide)
- KCNMB3 (potassium calcium-activated channel subfamily M regulatory beta subunit 3)
- PICK1 (protein interacting with PRKCA 1)
- FBXL2 (F-box and leucine rich repeat protein 2)
- SLC25A21 (solute carrier family 25 member 21)
- TRPM4 (transient receptor potential cation channel subfamily M member 4)
